# GPR123 knockdown 96h HCC515

Organism: Homo sapiens
Source: Enrichr library L1000 Kinase and GPCR Perturbations
Set type: genes differentially expressed after knockdown, knockout, mutation or overexpression of the named gene
Resource: https://clue.io/

Up-regulated or higher (300):
ABCA1, ABCC8, ABHD6, ABO, ACAP1, ACBD4, ACSBG1, ACSL3, ACTR1A, ADPGK, ALOXE3, AMZ2, ANK2, ANKFY1, AOC4P, APBA1, APCS, ARHGAP26, ARMH3, ASCL3, ASNS, ATP10A, AUH, BBLN, BRCC3,
BRD1, CACYBP, CAMKV, CBLB, CBR4, CCDC28A, CCDC30, CCK, CCN5, CCNB1, CCND3, CCT8, CDC14A, CDH18, CDH22, CDKN2D, CEACAM4, CELA2A, CENPN, CEP131, CHMP3, CHRNA10, CHRNA2, CHRNA6, CHST3,
CIZ1, CLEC4M, CNOT1, CORO2A, CREB3, CTF1, CTNNA2, CTSV, CXXC4, CYP46A1, CYRIB, CYSLTR2, CYTH3, DDX27, DGCR5, DGCR6L, DHX34, DNAH9, DNAJB12, DRD1, DSPP, DTNB, DUSP22, DYNC2I1, ECM2,
EDEM2, EEF1E1, ELK4, EMCN, EPO, EXT2, F10, F8, FABP2, FAM124B, FARS2, FBXL14, FGF22, FMR1, FRS2, FUT6, GABARAPL3, GABRG2, GAD2, GET3, GFM1, GHSR, GMNN, GOLGA1, GOLGA2P5,
GPHN, GPR132, GPR6, GPR85, GPRIN2, GPS2, GRB7, GRIA1, GRIA4, GRIK2, GRK3, GRM5, H2AC18, H2BC15, H3C11, HLA-F, HMX1, HPSE2, HRH2, HSP90AB1, ID2B, IFT54, IL12RB1, IL12RB2, IL25,
IL3RA, IQCH, ISG20L2, KCNA10, KCNJ1, KCNJ5, KIF5C, KLF17P1, KLK1, KRI1, KRT33B, KRT35, LAMTOR5, LGALS9, LINC00474, LIPA, LOC100288594, LOC100294145, LOC339290, LUZP2, MADCAM1, MAGEH1, MAML3, MAP1S, MAP7,
MAPKAPK5, MCCC2, MED20, MED27, MEF2A, METAP2, MICOS10P1, MIF, MON1B, MORC2, MRPL34, MRPL39, MT4, MTMR3, MTNAP1, MTUS1, MTX2, MVK, MYH14, MYO1F, NCF1C, NDST1, NDST3, NDUFA8, NEUROD4,
NFYB, NOL3, NPFFR1, NPHP4, NSG1, NUP188, OCRL, ODAD2, OGA, OLFML1, OPN1SW, OTULINL, OVOL2, PACC1, PAPPA2, PARD6A, PCDHB12, PCDHB13, PCDHGA9, PCSK6, PDC, PDCL, PDE1B, PDE4D, PDE6A,
PELP1, PGK2, PGRMC2, PHYHIP, PIP4K2C, PKP3, PLG, PLXNB1, PNLIPRP1, POLD2, POLR1F, POLR2J2, POM121L2, POMZP3, PPFIA3, PRAMEF12, PROSER1, PROZ, PSMB10, PSMG2, PTGER3, PTGIR, PTPN21, PTPRD, PTPRS,
RAB40A, RAD51B, RHO, RIBC2, RNASEH2B, RNASEL, RNF122, RORC, RPL37, RPL6, RPL7, RPS6KA2, RPS6KB2, RTCA, S1PR4, S1PR5, SAMD9, SASH3, SCN11A, SDHAF1, SEMA3B, SEMA3G, SERGEF, SERHL2, SGCD,
SIAH1, SLC10A3, SLC19A4P, SLC2A8, SLC35E3, SLC6A4, SNRPG, SOS2, SPACA1, SPC25, SSTR4, SSX3, STXBP2, TCF20, TCTN1, THBS3, THOP1, TMEM186, TNFSF4, TNKS2, TNXB, TOB2, TOMM40, TRIM25, TRIM29,
TRIP13, TRPS1, TTC19, TTC3, TTC9, USP49, UXS1, VGLL3, VNN3P, WARS1, WDTC1, WNT11, XAB2, XPNPEP3, XPO1, YJU2B, ZNF268, ZNF41, ZNF419, ZNF442, ZNF614, ZNF764, ZNF813, ZNF84, ZNRF4

Down-regulated or lower (300):
ABCB8, ABCG4, ADAM18, ADAM20, ADCY10, ADRB3, ADTRP, AFF3, AGFG2, AHCTF1, AHI1, AKAP13, ALX4, ANGEL2, ANGPTL3, APOBEC3F, APPBP2, ARMC6, ART1, ATG9A, ATP1B4, ATP2C1, ATP5PB, ATXN7, AZGP1P1,
BCL2L11, BCL7B, BLTP1, BTBD2, C11ORF48, C5AR2, CABP1, CACNA1A, CALU, CARM1, CASK, CCDC198, CCDC70, CCDC93, CCNT2, CCZ1, CD6, CDH12, CDH8, CDHR1, CDK13, CELF1, CHRD, CHRNE, CLCN4,
CLDN9, CLIP1, CNIH4, CRY1, CSK, CSNK2A1, CSRP1, CTDSPL, CYP2F1, CYP4F8, DCAKD, DDR1, DEGS1, DISC1, DKFZP434A062, DOC2A, DYRK3, EEF1G, EFHD2, EGR1, ELOA, EPHA2, EVX1, EWSR1, EXOC7,
EYA3, FAM182A, FAM186A, FANCE, FASTKD2, FBXO22, FBXO5, FCGR3B, FERRY3, FKBP4, FLOT1, FNDC11, FOXL1, FOXN3, FPR1, FTH1P5, GDF11, GDF15, GDNF, GFRA3, GHR, GIMAP6, GOLGA2, GOLGA4, GPR135,
GPR39, GPR65, GPR68, GRAMD1B, GRIN2C, GRM7, GTSE1, GUSB, H2BC11, HBZ, HCK, HDAC3, HLA-A, HLA-DOA, HMHB1, HRAS, HTN1, IFI35, IL17B, IL24, IL2RB, IL7R, INPP4A, INTS15, IRGC,
ITFG2, ITGA10, ITGAE, ITGB3, JUN, KCNAB3, KCND1, KCNJ9, KCNK13, KIAA0319L, KIR2DL2, KPNA1, KTN1, LCOR, LECT2, LIFR, LIMK1, LIPC, LLPH, LOC100287483, LOC220077, LRCH1, LRRC20, LRRC23, LTBR,
LYPLA2P1, LYZL6, MAB21L2, MAP3K13, MAP3K5, MAP3K9, MAPK8IP3, MARCHF3, MARK3, MEAF6, MFNG, MIA2, MIEF1, MKKS, MLEC, MRPL11, MTCH2, MTHFD2L, MTHFR, MTNR1B, N4BP2L1, N4BP2L2-IT2, NACA2, NCLN, NDUFA9,
NECAP1, NGRN, NOL10, NOP2, NPHS2, NRG2, NTN3, NUP50, OR10C1, OR5I1, OR7C1, OR7E14P, OTUD7B, P2RX4, PADI4, PCDHA2, PCDHA5, PCMT1, PCSK7, PDE3B, PEX5, PIGN, PIP5K1C, PIWIL1, PIWIL2,
PLEKHH3, PLOD3, PLSCR3, PLXNA2, POLG, POLR2L, POLR3B, POU2F1, POU5F1B, POU6F1, PPP2R5B, PPP4R2, PPP4R3A, PPP6R1, PSMD1, PTDSS2, PTPRJ, PYGO1, QTGAL, RAB3GAP2, RAD52, RAPGEF2, RBM19, RBM26, RBMXL2,
RHAG, RHD, RIT1, RITA1, RMND5B, RNF2, RNF32, ROS1, RPS23, RPS5, RRAGA, RTN1, RUBCN, SBNO1, SEC24A, SELENOF, SEPTIN10, SERPINB8, SF1, SFRP5, SH3BP2, SH3GL1, SH3TC2, SIX5, SLC9A7,
SLCO1B1, SMAD9, SNX27, SNX4, SPRR3, SS18L2, SSX5, ST20, STX12, SUOX, SUV39H2, SYTL2, TAF5, TAS2R13, TAS2R14, TAS2R7, TCHH, TCN2, TEX28, TFDP3, TIMM44, TMEM151B, TONSL, TRAPPC14, TRIM15,
TTC28, TTTY2, TUBD1, TUBG2, TXNL4A, U2AF2, UBE2L3, UBR4, UNC93A, USP47, UTP6, VCAN, VPS13C, VPS26C, VPS9D1, WASHC4, WBP11, WDR18, WNT1, XPO4, ZDHHC8BP, ZIC4, ZNF227, ZNF639, ZNF771
